# CPC006 HCT116 6H-chr 2797-80.0

Organism: Homo sapiens
Source: Enrichr library LINCS L1000 Chem Pert
Set type: genes differentially expressed after treatment with a drug or compound
Resource: https://clue.io/

Up-regulated or higher (128):
ATAD2 NR3C1 CNKSR1 CTRB2 CCL25 ALMS1 MSRA SLC27A3 FBXL12 RARB ERLIN1 RHOA CALM1 C11orf71 GTF2F1 SUB1 NUP214 ASRGL1 TCERG1 HNF4G ALDH1L1 PRDM16 PLCE1 NOTCH1 ASCC3
C5 NSUN6 CA4 MAIP1 KIF5C APOE EZH2 ALG8 ADRA1A JPT2 PTK2B FAM149B1 CYP3A43 PAX4 CLTA ADAMTS8 EN1 CPED1 GABRB3 CLN8 ACTG1 C2CD5 SMC1A CEP76 ZXDC
E2F3 AAGAB HDAC6 ST3GAL6 PMPCA CHRNA9 ARHGAP35 UNC93B1 STX1A COL10A1 GRID2 GJB3 ZWILCH HEY1 CLCNKB ASAP2 CEBPD ADH5 OXSR1 EHMT1 CYP2W1 UBE2C NR2F6 FAIM DNAH9
BATF CAPN10 ARID5B PRKCI EDA PRCP PMP22 MNAT1 ALDH7A1 DCAF10 RPA2 CPD PNLIPRP2 HNRNPR CDHR1 REG1CP ZWINT APEH JUN IL27RA DBH DAZAP2 DYNC2LI1 CEP72 PRDX6
LAP3 EPS8 CARMIL1 FOXC2 ADCY2 KANSL2 NAXD AP1M2 SASH3 COL8A2 CCDC59 TRIM13 ITGB3 CENPS DPT EPOR CHD8 SNCA CCDC22 UBQLN2 DSG2 EIF3M NPBWR2 HSD17B11 COL1A1
RSU1 UTP14A ZXDB

Down-regulated or lower (81):
ACAA2, ACOX3, ADAM17, AGPAT1, AGPAT4, ALDH9A1, ALDOA, ANKRD46, APLNR, APLP1, APOA1, ARFGEF1, ARL1, ARPP19, ARSD, ATP2B2, BEX4, BHLHE40, BHMT2, CCND3, CD320, CD4, CDC42BPA, CDC45, CDH19,
CENPC, CLEC1B, CLIC4, COL2A1, COPZ1, CPOX, CREBZF, DBR1, DDR1, DLGAP1, DMXL2, DTNB, EED, EPOR, ETF1, EYA2, FEZ2, GABRR2, GNPAT, HADHA, HLA-DMA, HLA-DRB6, IL13RA1, KDSR, LHCGR,
LINC00652, LINC01565, MAPKAPK2, MRPL19, NMRK1, NPEPL1, NUS1P3, POLR1HASP, PTPRCAP, RBKS, RECK, REEP5, RFX5, SHC1, SINHCAF, SKIC2, SYNRG, UBE2L6, YKT6, YRDC, ZNF839, ZNF84, ZNF93, ZNHIT1, ZP2,
ZPBP, ZRSR2, ZSCAN12, ZSCAN16, ZYX, ZZEF1
